Organism: Homo sapiens
Source: CM4AI KOLF21J CRISPRi Gene Perturbation Atlas, Harmonizome

Up-regulated genes (313):
SPNS2, ZNF319, CHRNB4, SAMD15, SCARA3, EIF3CL, SLC35G5, C5orf46, PCDHGA9, ZAR1L, RNF112, CD79A, ADAMTSL2, TAS2R19, ATF2, BMP8A, TXLNB, TUBB8, WDTC1, ASB10, DNAAF1, KYNU, NOTCH2NLB, ZNF467, MAP3K6,
CD226, DACT2, RNF144A, GATA1, RAP1A, C10orf67, VASP, CDKN2A, ZPLD1, MDGA1, DRC5, TNMD, ARSL, PLAAT3, RIBC1, H4C14, CPLX3, CCDC88A, ERICH5, SAT1, CCL25, ZNF804B, ACKR3, CHPF2, C12orf60,
PHYHIP, ALX4, SAMSN1, PLIN4, IL17D, DCLK3, SH3GLB2, SNTB1, CCDC175, SCARB1, KLHL10, PRR4, CYP4B1, KCNH6, SAPCD1, CCK, AMBP, P2RX3, ANKRD33, ZNF132, ITGB7, CCR8, SLC25A18, NR3C2, HAL,
TDRD7, IRX5, LEP, SERPINE3, MCFD2, DNAH5, GRIN2C, PRF1, NR1I2, CFAP70, SOCS7, BRICD5, C21orf140, ERFL, MYO7A, TEX11, AMER3, ARHGAP40, NEU4, SLC38A3, TTLL10, GATA5, LGR6, CAMK2A, PXDNL,
NMBR, ARMH2, CLEC4C, SLC28A1, SMIM22, UCN, NT5C1A, MRPL39, PCDHGA4, INPP5J, MEPE, MEP1A, ADAT3, MRPL32, GRM1, C8orf89, DCLK2, COQ6, LMX1B, SLC2A7, SMCO4, SP100, SPINK1, MBOAT4, TP73,
ZNF534, NGB, GRAPL, SHC4, VCX3A, STARD6, DIO1, MICAL2, CATSPERG, TRDMT1, CBLIF, PLCZ1, RASL10A, APC2, MYLK3, RNF182, MLANA, MBLAC1, RAD51AP2, MGAT5, PCDHB9, KLHDC1, MLLT10, SLX4, GJB5,
CIMIP7, IL16, ZNF492, JHY, HEY1, EPPIN, FBXO39, VTCN1, OR2A42, RBM44, ITLN2, VPS54, C2CD4A, MOV10L1, SMOC1, CIMIP2A, PRTN3, RSPH10B2, NFAM1, PRDM16, LYL1, C1orf167, STK24, FUT3, CDH10,
C16orf54, HCRTR1, DKK2, TMPRSS13, SDF2, SMIM41, NBPF14, C16orf78, TEPSIN, GMNC, ITIH4, NDOR1, SLC22A11, THSD1, REC114, TGM5, RRH, PAGE4, BDKRB1, MYZAP, LRRIQ4, CTAGE15, CHRNB3, TMIGD2, CCDC184,
IL33, SYMPK, CPEB2, DCAF4L1, RPP30, AFF2, C5AR1, DCST1, PPP1R3A, C10orf95, ZSCAN30, BHLHA15, EGFL8, ALX3, MROH5, CDADC1, TAS2R31, ASB9, P2RY13, OR52N4, SNAI2, CEND1, RIIAD1, ADAM10, AGBL1,
C3AR1, CCDC170, VSX2, CLEC4A, LAG3, SCN3B, WDFY4, ZCCHC12, ONECUT1, TMBIM6, COX8C, SLC22A31, MAGED4, KCNF1, ATOH7, OR52P1, ANGPTL3, GABRA1, LOC124901449, SLC25A34, PTGDS, ACMSD, PCNX1, CFP, TSSK6,
ISM2, BRD10, SORBS2, TPST2, ELANE, TMEM88, WDR72, SLC2A2, RUMY4, GLOD5, MINAR1, ENPP4, PLAAT5, ICAM4, IP6K3, TKTL1, MPL, TPPP2, KCTD4, ADRA2B, TMEM86B, REP15, FOXD1, GBP3, PRH2,
MEI4, TRMU, BSX, H4C11, NRROS, ELL, MAP1LC3B2, PEAR1, ZNF566, CYB5R5, FAHD1, TRIM29, GPR21, IFITM10, TBX10, DLX3, C9orf43, CPLX1, OTOF, PSORS1C1, ALLC, SH3TC2, SLA, WFDC8, CATSPERT,
NPM2, FAF2, CCDC87, GALR3, BTNL9, CENPI, CEP20, KBTBD7, ZNF618, MAP1LC3B, SULT6B1, PLAC8, SIRT4

Silenced gene: NUP43
